Gene set: Lmna KO mouse GSE5304 sample 1204
Species: Mus musculus
Database: Enrichr library Gene Perturbations from GEO
Study: GSE5304
Set type: genes differentially expressed after knockdown, knockout, mutation or overexpression of the named gene
Resource: http://www.ncbi.nlm.nih.gov/geo/

Up-regulated or higher (312):
Pabpc1, Dram1, Bscl2, Arf5, Cstf3, Rhoc, Sparc, Ucp2, Map7d1, Ndufb7, Arrb2, Rpl13, Arpc1b, Ftl1, Slc3a2, Pebp1, Ccl9, Mfge8, Junb, S100a4, Atp6v0d1, Cyba, Rps4x, Srrm2, Dtx3,
Mcl1, Pld4, Cdh15, Mt1, Trrap, Plin2, Ifitm1, Nfkbia, Cd52, Stat3, Coro1b, Rbx1, Lgmn, Rnh1, Nrros, Banf1, Saa3, Hspa8, Rps3a1, C3, Crip2, Rps18-ps6, Manf, Cryab, Trir,
Eef1a1, Ccn2, Rpl23, Arhgdia, Pdlim4, Ebp, Cuta, Pias4, Setd3, Slc15a3, Oaz1-ps, H2-Aa, Gadd45g, Hnrnpl, Arg1, Esyt1, Apoe, Vat1, Fth1, Nop10, Slc37a2, Lrp1, Gpnmb, Gm10709, Micos10,
3930401B19Rik, Itm2c, Ehd4, Snrnp70, Rpl3, Des, Usp5, Rpl36al, Ctps1, Laptm5, Cntd1, LOC100503055, Atosb, Lcp1, Mup7, Cdkn1c, Chil3, Cst3, S100a16, Hax1, C1qa, Hspb1, Dazap2, Timp1, Lgals1,
Ndufv2, Lilrb4a, Selenot, Etfb, Zeb2, Aplnr, Cd14, Cox8a, Msrb1, Lgals3, Ptpn1, Arpc3, Atp1a1, Rpl31-ps12, Dnajc8, Rpl28, Fcer1g, Clptm1l, Niban2, Mpeg1, Palld, Grn, Cstb, Psmb10, Rpl34,
Uba1, Rpl17-ps10, Rpsa, Gstp1, Tbcb, Ccl6, Pgd, Ppia, Bola2, Kxd1, Emp3, Tmbim6, Anxa5, Fau, Midn, Tpt1, Npc2, Arpc4, Arpc2, Slc38a1, Scand1, Crip1, Rpl37a, Psap, Selenow,
Psmd2, Rpl38, Aars1, Rps14, Rilpl2, Tceal9, Saraf, Atox1, Cndp2, Mgat1, Ccnd3, Ybx1, Gm12508, Anxa2, Polr2l, Gm5805, Myod1, Apex1, Pabpn1, Fcgrt, Ly6a, Ctsa, Stab1, Ifi30, Pycr2,
Ifitm2, Hmox1, Tmsb10, Tmem106a, Bud31, Plvap, Plxnd1, Lamp1, Rps27rt, Ago2, Itgb2, Rpn1, Rps6-ps4, Arhgdib, Pdpn, Inppl1, Ctsz, Atp6v0b, Cox6b1, Spp1, Hsp90ab1, Ap2s1, Dync1h1, Glg1, Cebpb,
Cbr2, Rpl21, Dgkz, Ctsd, Creld2, Ifitm3, H2-Eb1, Ubc, Atp6v0e, Gm5526, Tyrobp, Akr1b8, Adam8, Plxnb2, Rpl41, Arln, Slc25a3, Psenen, Csf1r, Rps25, Cdkn1a, Pfn1, Pf4, Vcp, Srgn,
Cox4i1, Larp4b, Cct7, Cfl1, Gm16374, Clic1, Hspa5, Glmp, Myog, Npepl1, Cdk9, Rpl35a, Rps9, Eif3b, Clec4d, Itgax, Pirb, Rps3, Coro1a, Pld3, Tgfb1, Ctsh, Acta2, Trim28, Gpx4,
Rps16-ps2, Cxcl14, Dpagt1, Tgfbi, Cd93, Ly6c1, Ninj1, Cd74, Atp6v0c, Svbp, Rplp2, Atp6ap2, Zfp36, Rps17, E430024C06RIK, Efhd2, Atp6v1e1, Rpl7a, Cd9, Camta2, Rpl35, Mt2, F13a1, Capg, Akr1a1,
Iqgap1, Rpl8, Alox5ap, Dusp1, Ctsl, Fen1, Gm8225, Rps21, Sh3bgrl3, Cd68, Tcirg1, Atp5mc3, Snrpa, Oaz1, Col1a2, Rpl36, Ap1b1, Cct5, Dcn, Cotl1, Tkt, Rplp1, Dusp6, Psmc3, Gar1,
Tln1, Atp5f1d, Rps8, Ube2s, Nme2, Prpf8, Lpcat1, Tnnt1, Ccl8, Rpl18, Casq2, Hexa

Down-regulated or lower (288):
Abhd17c, Abi3bp, Acadm, Acta1, Actg1, Actn2, Actn3, Adam12, Adam9, ADSS, Adss1, Agl, Aldoa, Ankrd2, Ap3s1, Apobec2, Arl1, Aspn, Atp2a1, Atp5f1a, Atp5f1b, Atp5f1c, Atp5me, Atp5pb, Atp5pf,
Atraid, AY036118, B230219D22Rik, B2m, Bgn, Bicc1, Bnip3, C1qtnf3, Ca3, Capn3, Capn6, Caprin1, Casq1, Cav1, Cbfb, Cdh11, Cfl2, Chchd10, Chchd2, Chchd2l2, Ckm, Ckmt2, Cmya5, Cnbp, Cnih1,
Col1a1, Col3a1, Col5a2, Col6a1, Col6a2, Col6a3, Comp, Cox6a2, Cox8b, Coxfa4, Cpe, Csrp2, Ctsc, Ctsk, Ctss, Cyc1, Dctn2, Dlk1, Dstn, Dynll1, Dynlt1a, Eef1a2, Egr1, Eif4a1, Eif4a2,
Eif5a, Eno3, Ero1a, F2r, Fabp3, Fbn1, Fcrl2, Fn1, Fndc1, Fpgs, Fstl1, Gabarap, Gapdh, Ghitm, Cycs, Gm12191, GM19420, Gm3150, Gm4076, Gm6402, Gm6756, Gm6788, Gm9790, Gng5, Gpx3,
Grpel1, H2ac23, H3f3a, H3f5, Hacd1, Hba-a2, Hbb-b1, Hint1, Hmgn2-ps1, Hnrnpa3, Hrc, Hspb2, Idh3a, Igf1, Igf2, Igfbp5, Igfbp7, Inpp5j, Irs1, Itgb1bp2, Itm2a, Itm2b, Bri3, Jun, Kctd12,
Kdelr2, Laptm4a, Laptm4b, Ldb3, Ldha, Llgl1, Lmna, LOC100048552, Lox, Loxl1, Lum, Lyz1, Lyz2, Maged1, Mb, Mef2c, Mest, Mettl9, Mfap4, Mfap5, Mgp, Mif, Morf4l1, Mpc1, Ms4a7,
Msc, Mustn1, Mxra8, Myadm, Myh1, Myh3, Myh4, Myh8, Myl1, Myl4, Mylpf, Myom1, Myom2, Myot, Myoz1, Ndfip1, Ndufb5, Ndufc1, Nedd4, Nes, Nme1, Npm1, Nptn, Nrep, Oaz2,
Ogn, Olfml3, Ostc, Pabpc4, Pam, Pdia3, Pdlim3, Pfkm, Pgam2, Pgm2, Picalm, Plagl1, Plod2, Postn, Ppib, Ppic, Prdx4, Prg4, Pkd2, Psma3, Psma4, Psmb7, Psmd6, Psmd8, Ptma,
Pvalb, Pygm, RAB1, Rac1, Rbm3, Rexo2, Rheb, Rhoq, Rpl10, Rpl10a, Rpl12, Rpl14, Rpl17-ps9, Rpl22, Rpl22l1, Rpl24, Rpl31-ps17, Rpl36a, Rpl39, Rpl4, Rpl5, Rpl7, Rplp0, Rps12, Rps15a,
Rps6-ps2, Rps7, Rtn4, Ryr1, S100a6, S100a8, S100a9, Samd4, Sar1b, Scd1, Sdhb, Septin7, Serp1, Serpinb6a, Serpine2, Serpinf1, Sf3b3, Sh3bgrl, Slc25a4, Sln, Smpx, Smr2, Snrnp27, Spcs1, Ssr3,
Stard7, Strn3, Sumo2, Svil, Taf9-ps, Tagln, Tcap, Tceal8, Tcl1b3, Tff1, Tfg, Tgfb1i1, Thbs4, Timm17a, Tmem176b, Tmod4, Tnc, Tnmd, Tnnc2, Tnni1, Tnni2, Tnnt2, Tnnt3, Tpi1, Tpm1,
Tspan3, Ttn, Tuba1a, Tuba1b, Tubb6, Txndc5, Ube2d3, Uqcrfs1, Vdac3, Vim, Ybx3, Ywhah, Ywhaq
